Organism: Homo sapiens
Source: Harmonizome dataset Tahoe Therapeutics Tahoe 100M Perturbation Atlas
Set type: drug perturbation
Association: gene-drug perturbation associations by differential expression of gene following drug perturbation
Measurement: gene expression by RNA-seq

Increased expression (100):
- LOC112694756 (uncharaterized LOC112694756)
- TMSB10 (thymosin beta 10)
- MYH9 (myosin heavy chain 9)
- PLEC (plectin)
- GRAMD1B (GRAM domain containing 1B)
- MT2A (metallothionein 2A)
- KRT18 (keratin 18)
- SEMA4B (semaphorin 4B)
- TNIP1 (TNFAIP3 interacting protein 1)
- LAMA4 (laminin subunit alpha 4)
- SEC61G (SEC61 translocon subunit gamma)
- ARGLU1 (arginine and glutamate rich 1)
- SRRM2 (serine/arginine repetitive matrix 2)
- RPL35A (ribosomal protein L35a)
- PHLDB2 (pleckstrin homology like domain family B member 2)
- FTH1 (ferritin heavy chain 1)
- BHLHE40 (basic helix-loop-helix family member e40)
- CEMIP (cell migration inducing hyaluronidase 1)
- SMAD3 (SMAD family member 3)
- PITPNC1 (phosphatidylinositol transfer protein cytoplasmic 1)
- HSPA8 (heat shock protein family A (Hsp70) member 8)
- RPL3 (ribosomal protein L3)
- IGFBP3 (insulin like growth factor binding protein 3)
- KRT8 (keratin 8)
- LAMC2 (laminin subunit gamma 2)
- ELL2 (elongation factor for RNA polymerase II 2)
- MT1X (metallothionein 1X)
- HYOU1 (hypoxia up-regulated 1)
- NFKBIZ (NFKB inhibitor zeta)
- VCL (vinculin)
- NR4A1 (nuclear receptor subfamily 4 group A member 1)
- GUK1 (guanylate kinase 1)
- EEF2 (eukaryotic translation elongation factor 2)
- RPL11 (ribosomal protein L11)
- PDE4D (phosphodiesterase 4D)
- HIVEP2 (HIVEP zinc finger 2)
- MACF1 (microtubule actin crosslinking factor 1)
- MAP4K4 (mitogen-activated protein kinase kinase kinase kinase 4)
- CIB1 (calcium and integrin binding 1)
- HNRNPA2B1 (heterogeneous nuclear ribonucleoprotein A2/B1)
- AREG (amphiregulin)
- AKAP12 (A-kinase anchoring protein 12)
- RPLP1 (ribosomal protein lateral stalk subunit P1)
- THSD4 (thrombospondin type 1 domain containing 4)
- GNPDA1 (glucosamine-6-phosphate deaminase 1)
- ACTG1 (actin gamma 1)
- PGK1 (phosphoglycerate kinase 1)
- RHOV (ras homolog family member V)
- VOPP1 (VOPP1 WW domain binding protein)
- YBX3 (Y-box binding protein 3)
- FTL (ferritin light chain)
- PDE8A (phosphodiesterase 8A)
- RPS19 (ribosomal protein S19)
- NONO (non-POU domain containing octamer binding)
- AGO2 (argonaute RISC catalytic component 2)
- KMT2D (lysine methyltransferase 2D)
- RPL37 (ribosomal protein L37)
- PYGL (glycogen phosphorylase L)
- OSTC (oligosaccharyltransferase complex non-catalytic subunit)
- RPS27 (ribosomal protein S27)
- B2M (beta-2-microglobulin)
- MPRIP (myosin phosphatase Rho interacting protein)
- BCAR3 (BCAR3 adaptor protein, NSP family member)
- LANCL2 (LanC like glutathione S-transferase 2)
- HLA-B (major histocompatibility complex, class I, B)
- IGF1R (insulin like growth factor 1 receptor)
- ITGB1 (integrin subunit beta 1)
- HNRNPA3 (heterogeneous nuclear ribonucleoprotein A3)
- HNRNPU (heterogeneous nuclear ribonucleoprotein U)
- EIF4H (eukaryotic translation initiation factor 4H)
- SEMA3C (semaphorin 3C)
- HNRNPH1 (heterogeneous nuclear ribonucleoprotein H1)
- SMTN (smoothelin)
- TRIO (trio Rho guanine nucleotide exchange factor)
- PPP6R3 (protein phosphatase 6 regulatory subunit 3)
- SEPTIN10 (septin 10)
- RNF213 (ring finger protein 213)
- RPS6 (ribosomal protein S6)
- MAP7 (microtubule associated protein 7)
- IFI6 (interferon alpha inducible protein 6)
- PM20D1 (peptidase M20 domain containing 1)
- ACTN1 (actinin alpha 1)
- CST3 (cystatin C)
- EGR1 (early growth response 1)
- BMAL2 (basic helix-loop-helix ARNT like 2)
- STEAP3 (STEAP3 metalloreductase)
- BMP6 (bone morphogenetic protein 6)
- SQOR (sulfide quinone oxidoreductase)
- MSN (moesin)
- SF3B1 (splicing factor 3b subunit 1)
- HNRNPA1 (heterogeneous nuclear ribonucleoprotein A1)
- RPS14 (ribosomal protein S14)
- SLTM (SAFB like transcription modulator)
- RALY (RALY heterogeneous nuclear ribonucleoprotein)
- STC1 (stanniocalcin 1)
- PFKP (phosphofructokinase, platelet)
- WDR1 (WD repeat domain 1)
- NFKB1 (nuclear factor kappa B subunit 1)
- TJP1 (tight junction protein 1)
- ARPC2 (actin related protein 2/3 complex subunit 2)

Decreased expression (100):
ERO1A, EGFR, GAPDH, TXNRD1, UBC, PHLDA1, CAV1, HSPA5, BRWD1, TMTC2, PTGS2, GCLC, PABPC1, CANX, SEC31A, TMEM165, USP34, PDIA3, WASF2, AKR1C1, ANKHD1, P4HA1, NAMPT, ATP1B1, PATJ,
ASH1L, P4HB, LRBA, ASPH, RAB1A, PAPOLA, CTNNA1, GOLGB1, SOS1, ZNF638, NDRG1, AHNAK, BIRC6, ZBTB20, SLC7A11, CCNI, PKM, SLC38A2, PCBP2, RICTOR, ZC3H11A, SUCO, JMJD1C, KDM2A, DNAJC3,
EGLN3, NIPBL, MBD5, USP53, SRP54, SCD, LRP1B, HSP90B1, CXCL8, KMT2E, LMO7, PARD3, MON2, SPDYA, KMT2A, EIF4G3, UGGT2, MGAT4C, ANKRD12, ARCN1, BIRC3, CDCP1, SEC24D, HMGA1, VPS13B,
CAV2, ANKRD17, COG5, TAOK1, LIMCH1, GFPT1, SRP72, CD55, ZFC3H1, FLNB, TMF1, MARK3, RAPGEF2, RPS27A, PERP, ARID4B, ITFG1, ARL6IP1, RSF1, ETS1, MAP4K3, RNF19A, MAML3, GOLGA4, GCC2

Gene set: Drospirenone_NCI-H1573
Drospirenone perturbation in NCI-H1573 cell line (Tahoe Therapeutics)
